# GK

Organism: Homo sapiens
Source: Enrichr library LINCS L1000 CRISPR KO Consensus Sigs
Set type: genes differentially expressed after knockdown, knockout, mutation or overexpression of the named gene
Resource: https://maayanlab.cloud/sigcom-lincs/#/Download

Up-regulated or higher (248):
FUT8, LIPG, PLS3, PPIF, CLPX, ADGRG2, DST, CAPN6, SPINK1, CADM1, CKM, ACTA1, RTN2, ZIC1, IGF2BP3, SHOX2, TLN1, PTGIS, KLHL41, NYNRIN, RERE, FAP, XYLT1, PDLIM5, ITGA7,
EGR2, MEOX2, RARA, ZMIZ1, GC, PLEKHB1, TSC22D2, SAMD4A, BAG2, CHD7, ARMCX3, CFH, TIMP1, ADGRL2, CHRNA1, COMP, CYP4B1, SLC19A2, SNCG, FGF9, NID1, GPC3, NECTIN3, PHACTR2, GEM,
CDO1, THBS4, SYT11, SELENOP, UCKL1, FAM3C, RNPS1, PIGG, ABCA8, DPT, SERTAD2, ELP1, PCP4, FOXO1, ASAP2, SPEN, NIT1, SFRP4, AKR1C2, PPL, MX2, MT1E, FABP4, TCF7L1, AMBP,
MBNL2, SPRY1, SLC75A1, SLC35G2, SMAD7, DCN, SKP2, NBPF10, ZFR, ALAS1, HMGN3, MXRA5, MGP, SETBP1, ADIPOR2, BACH2, GNAS, IFI44L, ADGRF5, MYC, LAMA2, PRRC2C, NPTN, APOD, STK38L,
ALB, REV3L, PLCB1, ADH1B, CLCN4, ANKRD10, ACTN4, MMP2, UCP2, PPIC, TIMP3, LMO2, KDM6A, CD163, ELF1, FGG, IFIT1, PLIN2, THBS2, OLFML2A, SLC38A1, GPX7, SERPINF1, SERPINA7, TCN1,
HOMER1, ASPN, APOB, FZD2, SASH1, ELF5, MFAP5, MPDZ, STC2, KANK1, KLF7, MLLT11, FXYD1, SMC1A, ARHGAP17, DCLK1, CRABP1, TUBB2B, TRIB3, PTGER4, EMP1, MAGEA6, S100A11, SLC25A13, MAGI1,
COL3A1, RNASE1, MAGED1, TGFBR3, RGS16, C4BPA, TDO2, ETNK1, LGALS3BP, SRPX, PCSK1, FAM193A, PDLIM7, PENK, KRT23, GSTA1, STK26, PDE4DIP, EPHA3, LGR5, SCG5, TRIO, OXTR, MYO5C, SOX11,
DHRS2, MFAP4, ARID4B, JMJD1C, AGT, CLEC3B, LRRC17, SIX1, DLC1, SPRY2, C4BPB, RNF4, IFI27, LTBP2, TENT5A, PDGFD, KCTD14, CXCL14, TTR, SEMA4C, TGFBR2, ELN, PTN, GOLGA8A, LRRFIP1,
MAPK6, TPBG, TAC1, USP47, PVALB, AKAP13, DLK1, INHBE, CALR, PDGFRL, COL14A1, BRD4, NRN1, FRY, SUPV3L1, CRABP2, FGA, FGB, FAM110B, SOX13, SYBU, MET, PFN2, NCAM1, LRIG1,
AKAP8, CALCA, AKR1C1, NES, SMPX, MAEA, MAGEA12, MSX1, SLIT2, TNNC1, DKK2, PLXDC1, ACD, HMBOX1, RGS5, VPS13C, GOLGA8H, GAS1, PCGF3, MNAT1, NGFR, FGL1, PRKAR1A

Down-regulated or lower (241):
LCN2, CD52, CDH1, ALDH7A1, NQO2, OLR1, GPX1, PYGB, UQCRC2, SLC44A4, NPIPB3, GSTZ1, TENT5C, NUSAP1, COG7, S100A9, UROS, S100A7, GSTO1, CRIP1, GPRC5C, PDGFA, SLC6A8, GATC, ADAM28,
RAB25, PRSS21, ASTN2, NDUFA7, GRB7, PECR, ID1, NDUFB7, ZNF264, FERMT1, SLC4A4, LGALS2, SAT1, ATP5PD, STOM, SLC3A1, BIRC3, AVPI1, CD3D, MSMB, NDUFB5, PCK1, SH3TC1, CKS2, GCAT,
HSD17B8, METTL8, MRPS16, WNT5A, LTB, PLAAT4, NUPR1, LYRM4, RFNG, TMPRSS2, PRKAR2B, FXYD2, EIF5A, YIPF5, PITX1, EDNRA, ACOT13, RSL1D1, EZR, BBOX1, EIF3I, SLC25A46, CXCL9, NDRG1, DNTT,
PDZK1IP1, ASRGL1, ZKSCAN1, FTH1, ASH2L, ALDH5A1, CA2, SOD2, TFDP1, GUK1, PDE4B, PI3, NBL1, TDP2, ERAP2, NKX3-1, MMD, CD27, CD3E, CDCA4, TFF1, PSAP, KRT5, ETFB, KDM5D,
KLK2, CLDN10, PRPF4, CTBP2, ATP8B1, SIK1, S100A14, ITGAE, PMEPA1, ELF3, EPHX2, CD59, NPR3, CETN2, WWC1, GPX4, IL18, TRMT2B, CKB, ADM, PRKACB, AK4, SERPINB6, FYB1, SNCA,
IL7R, TFAP2C, BCL11A, FCGBP, CD177, ARNT2, GM2A, KLHL27, CCK, AQP3, RARRES1, FOXF1, TAL1, KLK3, DCXR, SIVA1, JPT1, MAP7, LTF, PCYOX1, HLA-DMB, RAB3B, LPAR6, EPCAM, DAXX,
ZNHIT1, GJA1, WFDC1, CXADR, EPHB6, RCBTB2, RAB13, MMP12, P3H2, SELENOT, PON2, NAAA, BPHL, CAMK2N1, ACVR1B, PIN1, NLRP2, NANS, MRPS18B, FZD5, FGFR3, KLK8, YPEL5, ABCC4, SLPI,
CHST15, EIF1AY, RGS10, CSTA, SPON1, PAPSS2, BAMBI, AP1S1, HOXB13, ATP5MC1, NHERF1, SPINT2, CSGALNACT1, CA12, CPM, IFRD2, DMTF1, CD2, CHPT1, CLCA2, GNPTAB, GLTP, CD1B, SLC22A4, ALDH2,
SCO2, DEFB1, SLC1A1, CD1E, NME4, STAR, RAPGEFL1, VNN1, SLC7A7, ZNF185, CMPK1, ADA, ACP5, CDC42, COL7A1, EHF, MMP9, NPY, RIOK3, SLC25A37, ESRP1, NNMT, XPO7, ENC1, IKBKE,
ID3, EVI2A, IL10RB, TMEM63A, RMND1, STOML2, SERPINE2, HLA-DQB2, KLK10, PCNA, ALAD, ABCG2, MAL, ITM2C, VAMP8, TNFAIP2
